GSE101722 ML351ProinflamCytokine Mm Islet
Homo sapiens, Enrichr library Diabetes Perturbations GEO 2022

Study: GSE101722
Set type: genes differentially expressed in disease samples or models against controls
Resource: https://appyters.maayanlab.cloud/#/Gene_Expression_T2D_Signatures

Down-regulated or lower (164):
DUOX2, MX1, TMEM140, TRIM31, FGA, ATP13A4, SP110, LY6D, CSF3, MLKL, ARHGAP8, HPX, TRIM15, GJB1, IL4I1, CXCL5, NEURL3, SLC39A4, MMP7, CCL7, RTP4, ONECUT1, MMP10, GPHB5, GBP7,
SAA1, CXCL2, ICAM1, OAS2, AREG, LGALS4, LCN2, IFIT1, CD40, LGALS9, IDO1, NOS2, SLC26A4, IL7, NLRC5, HERC6, CRISPLD2, DHX58, IFNL2, IFNL3, CNTN5, SLC9A2, SERPINB5, NPAS4, S100A14,
IDO2, SPTSSB, ZBP1, S100A9, APOL6, OAS3, ACOD1, ATF3, CXCL3, CXCL11, PSMB8, IFIT2, HRH1, MX2, GSTA1, SLC9A4, TNIP3, TMEM45B, BATF2, MUC13, KRT23, CASP4, GADD45B, PLEKHS1, PSMB9,
FAS, SLPI, OVOL1, IL21, WNT7B, PTGS2, ACOX2, SLC6A14, GBP2, LAMA3, TNFAIP3, CD274, S100A8, DDIT3, PHGR1, STBD1, CCL8, RHBG, ANKRD1, STEAP4, CP, B4GALNT2, IL27, DSG3, MMP13,
TAP1, PGLYRP1, ASPG, SP100, CLEC2D, SOCS1, ADM, APOBR, SPRR1A, CCL2, STOM, SLAMF8, IFI44, CFB, CASP1, GBP4, CXCL10, EPN3, IL6, CXCL1, C3, ALOX12, TMEM132E, MNDA, XDH,
TSTD1, IFIT3, SAA2, TMT1B, CLEC4E, GBP5, TMEM54, SYT8, RSAD2, TRIM17, ANXA8, IFITM1, CIITA, LTF, MAB21L3, MMP3, ZC3H12A, TNF, TRIM29, GATA5, GBP3, MPZL2, DUOXA2, SMPDL3B, HAMP,
ORM1, CCDC33, STC2, WFDC2, SERPINB2, DENND2C, VNN1, IL15, CXCL9, XAF1, IRF7, GBP6, ISG15, UBD
